Organism: Homo sapiens
Source: Enrichr library LINCS L1000 Chem Pert
Set type: genes differentially expressed after treatment with a drug or compound
Resource: https://clue.io/

Up-regulated or higher (41):
EPB41L1, ATOX1, CCDC40, CLCN7, ADRB3, EP400, ALDH3A1, CENPM, DENR, ADH5, ACRV1, AKR1C2, GPR12, ARHGAP28, CIZ1, AP1S1, CLPX, DLGAP1, PHGDH, CA12, NALF2, ANK2, ABL1, CBFA2T2, MNAT1,
DLGAP4, CHRNG, CACYBP, NOLC1, DSG2, DNMT3L, RETREG2, ARID1A, NOTCH1, ASPH, ALDH7A1, NAXD, CRBN, ARRB2, PLEKHH3, BATF

Down-regulated or lower (13):
ALDH3A2 CCND2 COG7 GRM1 ITM2B KCND3 KIF18B NR4A3 PGAM1 PPFIBP2 PPIA SPICE1 TARBP1

Gene set: CPC007 HT29 6H-BRD-K18595892-10.0
